Gene list: TW-37
Species: Homo sapiens
Database: Enrichr library LINCS L1000 Chem Pert Consensus Sigs
Set type: genes differentially expressed after treatment with a drug or compound
Resource: https://maayanlab.cloud/sigcom-lincs/#/Download

Up-regulated or higher (240):
ABCB6, ACKR3, ADAM12, ADM, ADORA2B, AK4, ALCAM, ALDOA, ALDOC, ALOX5AP, ANG, ANGPTL4, ANKZF1, ARFGAP3, ARHGEF2, ARMCX3, ASNS, ASS1, ATF3, ATF4, AUTS2, BCL2L2, BHLHE40, BHLHE41, BMP2,
BNIP3, BNIP3L, BTG1, CA2, CA9, CBS, CCNB1IP1, CCNG2, CD55, CD99, CDK1, CDKN1A, CEBPG, CEMIP, CHAC1, CHIC2, CKB, COL11A1, COMP, COXFA4L2, CRYAB, CTH, CXCL8, DDB2, DDIT3,
DDIT4, DENND5A, DEPP1, DNAJB2, DNAJB9, DPYSL4, DUOX2, DUSP5, EDEM1, EGFR, EGLN1, EGLN3, EIF1, EIF2AK3, EIF4EBP1, ELL2, ENO1, ENO2, ERO1A, ETS2, F3, FAM13A, FAM162A, FEM1C, FEZ1,
FLNB, FOLR1, FOSL2, GALE, GBE1, GFPT1, GLRX, GOLGA8A, GPI, GPRC5A, GRAMD2B, GRB10, GTPBP2, GYS1, HEPH, HERPUD1, HILPDA, HK1, HK2, HPRT1, HSPA13, IGFBP2, IGFBP3, IGFBP5, INSIG2,
ISG20, JMJD6, KDELR3, KDM3A, KLF4, KLF6, KLF9, LAMB3, LARP6, LGALS8, LIF, LMO4, LOX, LOXL2, MAFF, MAP2K1, MAPK1, MME, MMP12, MT3, MTHFD2, MUC5B, MXI1, NAMPT, NARF,
NCKIPSD, NDEL1, NDRG1, NEDD9, NFIL3, NFKBIA, NRN1, NTRK2, NUPR1, OPTN, ORAI3, OXSR1, P4HA1, P4HA2, P4HB, PAM, PCK2, PDGFA, PDK1, PFKFB3, PFKL, PFKP, PGAM1, PGK1, PGM1,
PHGDH, PHLDA3, PJA2, PKM, PLAUR, PLCXD1, PLEKHB1, PLIN2, PLOD1, PLOD2, PNMA2, PPFIA4, PPME1, PPP1R13L, PPP1R15A, PPP1R3C, PRDX2, PRDX4, PRUNE2, PSAT1, PTGS2, PTP4A1, RAB20, RAB6A, RALGDS,
RCAN1, RETREG1, RIOK3, RNASET2, RNF187, RNF24, RNMT, RORA, RRAGD, S100P, SAP30, SCD, SCG5, SDC4, SEC24D, SEC61G, SERP1, SERTAD2, SESN1, SHMT2, SLC16A1, SLC16A3, SLC1A4, SLC25A36, SLC25A4,
SLC2A1, SLC2A3, SLC39A14, SLC6A8, SLC7A1, SLC7A11, SLC7A5, SLCO4A1, SORBS2, SPAG4, STC1, STC2, TCEA1, TF, TFF3, TFRC, TGFBI, TMEM45A, TMEM47, TNFAIP3, TNIP1, TPI1, TRIB3, TSC22D3, TTC3,
TXNIP, TYMS, UPP1, VEGFA, VGLL4, VKORC1, VLDLR, WDR45B, WSB1, XBP1, XPOT, YEATS2, ZFP36L1, ZMAT3, ZNF395

Down-regulated or lower (240):
PPM1G, PRMT1, TIMM13, CTPS1, TRHDE, DDX52, TAF9B, HTATIP2, ABCF2, HERC2, WDR3, NAA15, CTSC, ANXA2, CFB, KIF20A, PBK, AMACR, NDUFS6, ISOC2, ATF7IP, SLC26A2, DHX30, SNF8, HSPA1A,
MGP, CCT3, POP5, SERPING1, GAL, ESF1, C7, HSD17B10, IDH3B, AFG2B, SERPINF1, ALDH1A1, DPH2, RUVBL1, NOP16, CALCRL, NR2F2, SNRPF, CD8A, POLR3E, GRAMD1C, PRPF31, CD38, LEF1, NUDT9,
SLC5A6, GIMAP6, TRPS1, NQO2, G6PD, PILRB, ZMYM1, PPT1, CENPE, POLR3B, CLU, CIAPIN1, ADA2, DNAAF2, TPSAB1, TACSTD2, NR2F1, NOP56, ARHGAP29, RAB13, DOLK, COX16, CRYBG1, DKC1, HMGCS1,
PSMD6, CTSA, CCNF, KCTD12, KIF14, BRD8, DDX39A, IFT74, PDZK1, TEX10, CACNA1D, DDX10, RFX5, CCT2, CETN2, FXYD2, TRAPPC3, GTF3C2, LARS2, HERC6, SYNJ2BP, ROBO1, CLDN10, SRM, ORC5,
NSDHL, SAXO6, MS4A4A, PBX1, PSRC1, CXCL13, NOSIP, CKS2, PODXL, NIP7, PRPF40A, IGFBP4, ATP6V1B1, RGS5, AIFM1, CUL3, MAFB, HMGB3, SLC6A15, GALNT11, LSG1, CCNB1, ZNF551, PSME3, TFCP2,
TARP, FTSJ3, GAS1, CYP1B1, BAZ1A, ABCB1, ZC3HAV1, RUVBL2, MECOM, LAMB1, FKBP5, NDUFAF1, ANPEP, TBC1D4, TARDBP, KLHL23, THSD7A, PRKAR2B, MYH11, CPT1A, CCL2, CHGB, NOL11, IFIT1, SP110,
S100A8, HNRNPA2B1, GEMIN6, PSMB7, MRPL12, HSPB1, ADH1B, PIK3R3, CDC25B, MMP7, RET, FASTKD5, AURKAIP1, MERTK, EBNA1BP2, ZMPSTE24, ADAMDEC1, ST6GAL1, ELAC2, PLK1, KPNA2, ABCA3, ESR1, CES1, SPR,
GRB14, ZNF45, TUFM, ZNF512B, UBE2S, TRMT1L, DACH1, EIF2B4, UTP3, CCL19, HNRNPAB, CCL5, TFPI, ALDH8A1, EMC8, LAMP3, NOLC1, TPSB2, PLA2G7, ZC3H4, LCMT2, PLAAT4, POSTN, EMCN, SERPINB9,
GIMAP4, ELK3, CDC20, RARRES1, NTS, AKR1C2, FASN, ARID1A, RRS1, PAK1IP1, CD93, EIF5B, SFPQ, ATMIN, CRYZ, CYP4B1, MKKS, RXYLT1, IFT57, C1QBP, PABPC4, TRIM14, GRWD1, AURKA, ADGRL2,
PVALB, DNTTIP2, PA2G4, PALMD, CX3CR1, ERG, TWNK, POLR2L, RANBP6, ARID4B, UTP14A, KLK2, HNRNPM, ADGRA3, RAD9A
